Organism: Homo sapiens
Source: Enrichr library LINCS L1000 Chem Pert
Set type: genes differentially expressed after treatment with a drug or compound
Resource: https://clue.io/

Up-regulated or higher (45):
- ABCE1 (ATP binding cassette subfamily E member 1)
- ALDOB (aldolase, fructose-bisphosphate B)
- AMZ2 (archaelysin family metallopeptidase 2)
- ANKRD12 (ankyrin repeat domain 12)
- APBA1 (amyloid beta precursor protein binding family A member 1)
- APRT (adenine phosphoribosyltransferase)
- ASF1A (anti-silencing function 1A histone chaperone)
- AVEN (apoptosis and caspase activation inhibitor)
- BTNL2 (butyrophilin like 2)
- C6orf62 (chromosome 6 open reading frame 62)
- CASP1 (caspase 1)
- CBLB (Cbl proto-oncogene B)
- CCDC91 (coiled-coil domain containing 91)
- CCKAR (cholecystokinin A receptor)
- CD7 (CD7 molecule)
- CD81 (CD81 molecule)
- CDKN1B (cyclin dependent kinase inhibitor 1B)
- CLN3 (CLN3 lysosomal/endosomal transmembrane protein, battenin)
- CNOT3 (CCR4-NOT transcription complex subunit 3)
- CNOT8 (CCR4-NOT transcription complex subunit 8)
- CRBN (cereblon)
- CREB1 (cAMP responsive element binding protein 1)
- DDX19A (DEAD-box helicase 19A)
- DICER1 (dicer 1, ribonuclease III)
- DMWD (DM1 locus, WD repeat containing)
- EP300 (EP300 lysine acetyltransferase)
- EPOR (erythropoietin receptor)
- FN1 (fibronectin 1)
- H2AC11 (H2A clustered histone 11)
- HSP90B1 (heat shock protein 90 beta family member 1)
- HSPH1 (heat shock protein family H (Hsp110) member 1)
- HTR3A (5-hydroxytryptamine receptor 3A)
- IFI44L (interferon induced protein 44 like)
- ITIH4 (inter-alpha-trypsin inhibitor heavy chain 4)
- LHX1 (LIM homeobox 1)
- MELK (maternal embryonic leucine zipper kinase)
- MIA2 (MIA SH3 domain ER export factor 2)
- NPBWR2 (neuropeptides B and W receptor 2)
- NR2F6 (nuclear receptor subfamily 2 group F member 6)
- PKLR (pyruvate kinase L/R)
- PMM2 (phosphomannomutase 2)
- PNLIPRP2 (pancreatic lipase related protein 2 (gene/pseudogene))
- PTK2B (protein tyrosine kinase 2 beta)
- SYNGR3 (synaptogyrin 3)
- ZNF586 (zinc finger protein 586)

Down-regulated or lower (22):
AKT1 AMDHD2 APEH ATG12 BATF BCAR3 CDKN2D FRZB GM2A GRK6 MAPKAPK2 MIF NRIP3 PDE4DIP PROM1 SGF29 TMEM97 YRDC ZNF783 ZNF79 ZNHIT2 ZNHIT6

Gene list: CPC008 A375 6H-ncgc00182364-01-10.0
